# Cytarabine (hydrochloride)_HOP62

Organism: Homo sapiens
Source: Harmonizome dataset Tahoe Therapeutics Tahoe 100M Perturbation Atlas
Set type: drug perturbation
Association: gene-drug perturbation associations by differential expression of gene following drug perturbation
Measurement: gene expression by RNA-seq

Cytarabine (hydrochloride) perturbation in HOP62 cell line (Tahoe Therapeutics)

Increased expression (100):
SIPA1L3 KCNMA1 CDH13 LAMB3 UACA APBB2 FAM13A JARID2 PTMA ACTG1 RRM2 AKAP12 STC1 TRIO EGR1 RPL35A CXCL8 MAP4K4 COL6A2 SEPTIN9 SPOCK1 AFF3 FNDC3B MAML3 RPS6
ANKRD11 LRRFIP1 FRMD4A RASSF8 SDC4 EFNA5 SDK1 RAI14 CLMP RUNX1 IGFBP3 RAD51B GRB10 VEGFA UBA6 COL7A1 PCBP3 ADM TNS1 ZMYND8 HPCAL1 TANC2 PDE10A COL6A3 BASP1
RNMT DUSP6 G0S2 INHBA MICAL2 MAP1B CALD1 RPL30 IL1RAPL1 NALF1 MYO10 RPS12 HNRNPA1 FMN1 WDFY2 MTSS1 LIMS1 TEAD1 TPM3 GLIS3 TGFBI DIAPH2 FLNB MSN DTNA
MTCL1 PTPN12 RASA3 PPFIBP1 CD109 ERC1 COL5A1 MRPS6 MARCHF3 DDIT4 PAG1 TTC3 RPL37A ETV6 CSNK1E LPP ABLIM3 GFPT1 RABGEF1 RPS19 AKAP9 HM13 CFAP20DC SEC23A ITGA3

Decreased expression (100):
- GAPDH (glyceraldehyde-3-phosphate dehydrogenase)
- VIM (vimentin)
- TMSB10 (thymosin beta 10)
- SERPINE1 (serpin family E member 1)
- UBC (ubiquitin C)
- CD44 (CD44 molecule (IN blood group))
- DCBLD2 (discoidin, CUB and LCCL domain containing 2)
- HSPA5 (heat shock protein family A (Hsp70) member 5)
- PLOD2 (procollagen-lysine,2-oxoglutarate 5-dioxygenase 2)
- PKM (pyruvate kinase M1/2)
- RPS27A (ribosomal protein S27a)
- ENO1 (enolase 1)
- HSP90AB1 (heat shock protein 90 alpha family class B member 1)
- HMGA2 (high mobility group AT-hook 2)
- TOP2A (DNA topoisomerase II alpha)
- AHNAK (AHNAK nucleoprotein)
- PDIA3 (protein disulfide isomerase family A member 3)
- ITGB1 (integrin subunit beta 1)
- ANKRD28 (ankyrin repeat domain 28)
- TXNIP (thioredoxin interacting protein)
- TIMP1 (TIMP metallopeptidase inhibitor 1)
- NDRG1 (N-myc downstream regulated 1)
- HNRNPA2B1 (heterogeneous nuclear ribonucleoprotein A2/B1)
- CALM2 (calmodulin 2)
- ASPM (assembly factor for spindle microtubules)
- CTNNA1 (catenin alpha 1)
- ARL6IP1 (ARL6 interacting reticulophagy regulator 1)
- EEF2 (eukaryotic translation elongation factor 2)
- FLNA (filamin A)
- LDHA (lactate dehydrogenase A)
- HSP90AA1 (heat shock protein 90 alpha family class A member 1)
- BICD1 (BICD cargo adaptor 1)
- TXNRD1 (thioredoxin reductase 1)
- MLPH (melanophilin)
- JUN (Jun proto-oncogene, AP-1 transcription factor subunit)
- ACTN4 (actinin alpha 4)
- THBS1 (thrombospondin 1)
- PDIA6 (protein disulfide isomerase family A member 6)
- CENPF (centromere protein F)
- CRIM1 (cysteine rich transmembrane BMP regulator 1)
- ERRFI1 (ERBB receptor feedback inhibitor 1)
- CANX (calnexin)
- KPNA4 (karyopherin subunit alpha 4)
- ZFAND3 (zinc finger AN1-type containing 3)
- YWHAZ (tyrosine 3-monooxygenase/tryptophan 5-monooxygenase activation protein zeta)
- CCND1 (cyclin D1)
- FTL (ferritin light chain)
- SFPQ (splicing factor proline and glutamine rich)
- NUCKS1 (nuclear casein kinase and cyclin dependent kinase substrate 1)
- CKAP5 (cytoskeleton associated protein 5)
- PDIA4 (protein disulfide isomerase family A member 4)
- CENPE (centromere protein E)
- TPX2 (TPX2 microtubule nucleation factor)
- LOC112694756 (uncharaterized LOC112694756)
- GBE1 (1,4-alpha-glucan branching enzyme 1)
- TM4SF1 (transmembrane 4 L six family member 1)
- EIF4A1 (eukaryotic translation initiation factor 4A1)
- SLC25A36 (solute carrier family 25 member 36)
- PNRC1 (proline rich nuclear receptor coactivator 1)
- VMP1 (vacuole membrane protein 1)
- PHLDA1 (pleckstrin homology like domain family A member 1)
- HSP90B1 (heat shock protein 90 beta family member 1)
- PRKDC (protein kinase, DNA-activated, catalytic subunit)
- SMURF2 (SMAD specific E3 ubiquitin protein ligase 2)
- KDM3A (lysine demethylase 3A)
- TBL1XR1 (TBL1X/Y related 1)
- HUWE1 (HECT, UBA and WWE domain containing E3 ubiquitin protein ligase 1)
- PLEC (plectin)
- RAD21 (RAD21 cohesin complex component)
- UBR5 (ubiquitin protein ligase E3 component n-recognin 5)
- P4HA1 (prolyl 4-hydroxylase subunit alpha 1)
- GRAMD1B (GRAM domain containing 1B)
- MKI67 (marker of proliferation Ki-67)
- HIF1A (hypoxia inducible factor 1 subunit alpha)
- HNRNPH1 (heterogeneous nuclear ribonucleoprotein H1)
- PMEPA1 (prostate transmembrane protein, androgen induced 1)
- SLC38A2 (solute carrier family 38 member 2)
- IPO7 (importin 7)
- HNRNPU (heterogeneous nuclear ribonucleoprotein U)
- HDLBP (high density lipoprotein binding protein)
- CALM1 (calmodulin 1)
- CCNI (cyclin I)
- MED13 (mediator complex subunit 13)
- TPM1 (tropomyosin 1)
- PCNX1 (pecanex 1)
- GLG1 (golgi glycoprotein 1)
- GNB1 (G protein subunit beta 1)
- PGK1 (phosphoglycerate kinase 1)
- OSMR (oncostatin M receptor)
- SCLT1 (sodium channel and clathrin linker 1)
- EPAS1 (endothelial PAS domain protein 1)
- TOP2B (DNA topoisomerase II beta)
- RPS24 (ribosomal protein S24)
- HSPA8 (heat shock protein family A (Hsp70) member 8)
- ENPP1 (ectonucleotide pyrophosphatase/phosphodiesterase 1)
- SPTAN1 (spectrin alpha, non-erythrocytic 1)
- G3BP1 (G3BP stress granule assembly factor 1)
- GNS (glucosamine (N-acetyl)-6-sulfatase)
- NUP98 (nucleoporin 98 and 96 precursor)
- PPP1CC (protein phosphatase 1 catalytic subunit gamma)
